Organism: Mus musculus
Source: Enrichr library RNAseq Automatic GEO Signatures Mouse
Set type: genes differentially expressed between conditions of a GEO RNA-seq study

Up-regulated or higher (250):
Actl6a, Adam15, Ajuba, Alcam, Alg3, Alyref, Anln, Anxa3, Atad2, Bop1, Bzw2, Cad, Calu, Carmil3, Cbx8, Cct2, Cct3, Cct4, Cct5, Cct7, Cdca7, Cdk2, Cdk4, Cdk5rap1, Cemip,
Cenpf, Cip2a, Ckap5, Cks1b, Cks2, Clns1a, Crb2, Cse1l, Dars1, Dbn1, Dcaf13, Dgat2, Ecscr, Ect2, Eif2a, Eif2s2, Eif3e, Eif3h, Eif3m, Eif4a1, Enc1, Eno1, Epha1, Ephb4, Ephx4,
Erhrt-ps, Etv4, Evpl, Exosc7, Frmd5, Glb1l2, Gm10074, Gm11814, Gm11877, Gm12180, Gm12608, Gm12667, Gm13437, Gm14046, Gm14494, Gm14776, Gm14892, Gm14935, Gm15159, Gm15266, Gm15653, Gm15937, Gm16200, Gm16216, Gm16459,
Gm17060, Gm17383, Gm17748, Gm20589, Gm20656, Gm21399, Gm28669, Gm33707, Gm37116, Gm37348, Gm37486, Gm42430, Gm43106, Gm4617, Gm5511, Gm5643, Gm6136, Gm6863, Gm7405, Gm8019, Gm8141, Gm8326, Gm8337, Gm8494, Gm9083,
Gm9396, Gm9436, Gm9531, Gm9826, Gmps, Gnl3, Gpi-ps, Gpsm2, Gstp-ps, Gtf3a, H2aj, H2ax, H3c10, H4c12, H4c16, Hdgf, Hmga1, Hmgb2, Hoxb8, Hsd3b6, Hsp90aa1, Hspa8, Hspd1, Hspd1-ps3, Hspe1,
Hspe1-ps4, Ifrd2, Impdh2, Ipo7, Iqgap3, Itga2, Jag2, Kars1, Kif15, Kif26b, Knl1, Krt18, Large2, Ldha-ps, Lrpprc, Mcm6, Melk, Met, Mif-ps6, Atr, Mrpl13, Mrpl3, Mthfd1l, Nap1l1, Nat10,
Nfe2l3, Nit2, Nme2, Myc, Nop58, Npm1, Nt5dc2, Nup37, Ola1, Paqr4, Pcsk9, Pdcd11, Pdcd5-ps, Pgk1-rs7, Phf19, Pkm, Pkp1, Pkp4, Pls3, Pmepa1, Pno1, Podxl2, Ppme1, Ppp1r14b, Prpf19,
Psma7, Psmb5, Psmd14, Psmd2, Pttg1, Puf60, Pygl, Rad1, Ran, Rcn1, RP23-144N15.3, RP24-126M11.1, RP24-553L18.1, Rpf2, Rpl14-ps1, Rpl26-ps2, Rpl36-ps2, Rpl8, Rplp0, Rps10, Rps10-ps4, Rps18, Rps18-ps3, Rps3, Rps7,
Ruvbl1, Sack1h, Scd3, Serpinb5, Serpinh1, Sf3b6, Sh3tc2, Shmt2, Sigmar1, Slc12a2, Slc39a1-ps, Slc6a20a, Slco4a1, Smyd2, Snrpe, Ssb, Ssrp1, Stc1, Stip1, Stmn1, Stx1a, Tcf3, Tcp1, Tead4, Tesc,
Tex10, Tgfbi, Thoc3, Timm50, Tkt, Tmem147, Tmem237, Tmsb10, Tns4, Tpx2, Trap1, Trip13, Trip6, Ttk, Ttc9b, Tuba1b, Ubap2, Ube2t, Utp25, Vdac1, Vsnl1, Wdr43, Wdr74, Zc3hav1l, Zfp367

Down-regulated or lower (250):
Pdcd4 Clca4a Galnt7 Abhd17c Ptp4a1 Id1 Tep1 Helq Btd Slc9a1 Aak1 Sdcbp2 Nudt12 Cnst Mtm1 Ppargc1a Ighv5-12 Ptprh Pcsk5 Eapp Rhou Slc2a2 Gpr153 Col4a5 Hsd11b2
Nr3c1 Cxcl14 Srrm2 Slc44a4 Trpm6 Gm15268 Slc30a4 Tspan3 Grid1 Tenm2 Dennd5b Tdp2 Dhrs9 Sytl5 Abcg4 Kcnq5 Cpeb2 Hs3st6 Slc22a23 Slc25a23 Abca5 Kif13b Retreg1 Pnpla7 Sppl2a
Ckb Vav3 Tmc8 Cdk14 Aff3 Hoxd12 Itpka Ntrk2 Clca4b Cenpc1 Slc30a10 Mideas Bdkrb1 Pcdh19 Zzef1 Nostrin Celf6 Slc26a2 Ca12 Mical3 Muc4 Rasgrp2 Ephx2 Zfp821 Fzd5
Sgk2 Kif5c Gm6104 Pou2f2 Cd37 Smpd3 Glcci1 Map7d2 Il17re Cdc42bpg Ipp Dpf3 Klhl6 Cyp3a41a Mxd1 Prob1 Egr1 Casz1 Ces2c Eif2ak3 Acvrl1 Ptprj Sema6d Ptk6 Pcdh11x
Mt2 Nfe2l1 Adgrg7 Camk1d Spib Pcx Rab27a BC021767 Gm7281 Atg16l2 Mob3b Apba1 Myo15b Wsb1 Rnf14 Naaa Baiap2l2 Frrs1l Nlgn3 Anpep Mettl28 Synrg Pllp Dmxl1 Phykpl
Klf3 Myo7b Gpt Dock8 Vipr1 Slc37a2 Slc6a7 Ighm Ldhd Midn Atp8a1 Htr1d Slc26a3 Pcsk6 Cnnm4 Trpv2 Bmp5 Scin Itgb7 Xdh Abcg2 6430548M08Rik Dock10 Tpk1 Kcng2
Scn3a Ptk2b Cldn7 Smpdl3a Atp2a3 Edn3 Egr3 Ctse Clca4c-ps Snx29 Dlec1 Dhrs11 A1cf Pclo Nrxn2 Capn5 Mt1 Tmc4 Ccdc162 Ccng2 Nhsl3 Scube1 Camk2a Itga8 RP24-267I21.3
Stox2 Slc6a19 Aco2 Mep1a Siae Fgd4 Slc35d1 Ripor2 Tmem255a Fuca1 Sowaha Mroh7 Phlpp2 Pdk2 Mmp28 Ahcyl2 Hgd Itm2c Rasd2 Fa2h Faah Egr4 Nrg1 Serinc2 Blk Nhsl1
Dlx6 Ak1 Usp53 Ptprf Selenbp2 Traf3ip3 Dok4 Szt2 Parm1 Nlrc3 Ugp2 Hoxd9 Entpd5 Cldn23 Ttc28 Sema4g Hectd3 Ankrd9 Cd19 1810049J17Rik Bptf Ppip5k2 Scnn1b Krt19 Gm3650
Gm5867 Plcd1 Selenbp1 Gramd1c Smarca2 Uba52rt Atp6v0d2 Gm10134 Slc37a1 Ankfn1 Slc17a4 Chp2 Akp3 Rnf152 C2cd2l Gna11 Rimkla Prss12 Cdkn1a Basp1 Chst5 Spire2 Mier3 Trpa1

Gene list: Rectal Adenocarcinoma Lncrna-Mrna Synergistic GSE128969 1
Study: GSE128969
